Podophyllotoxin-4 mg/kg in Corn Oil-Rat-Bone marrow-3d
Rattus norvegicus, Enrichr library DrugMatrix

Set type: genes differentially expressed in rat or human cells and tissues after a compound
Resource: https://ntp.niehs.nih.gov/drugmatrix/

Up-regulated or higher (346):
Abcf2, Acaa2, Acta2, Actl6a, Adgre5, Ahcy, Aif1, Akr1a1, Anapc15, Anapc5, Ankrd52, Anp32a, Arap1, Arl6ip5, Armc10, Arpc1a, Arrb2, Atg16l1, Atp13a1, Atp5f1a, Atp5f1c, Atp5f1d, Atp5mc2, Atp5mc3, Atp6v1a,
Atp6v1c1, B3GNT1, Baz1b, Bsg, Bst1, Btf3, C1qa, C1qb, C1qbp, C1qc, Calm3, Canx, Cavin2, Cbln2, Ccdc136, Ccdc92, Cdc45, Cdc50a, Cdh1, Cdk19, Ceacam1, Cfl1, Cggbp1, Chst12, Churc1,
Cisd1, Clk4, Cln6, Cmtm7, Cnn2, Cnot9, Coa5, Col4a1, Commd8, Cops4, Cops9, Copz1, Coro7, Cotl1, Cox5a, Cox7a2l, Csrp1, Cstb, Ctla2a, Cxcl12, Ddx39a, Diaph1, Dkc1, Dnajc9, Dnmt1,
Dnpep, Dpp7, Eef1b2, Eef1g, Eif2s1, Eif3g, Emc6, Etf1, Exosc7, F5, Fam120a, Fancd2, Fbl, Fbxo9, Fbxw5, Fcgrt, Fen1, Fermt3, Fgl2, Flna, Galnt2, Gamt, Gda, Ggh, Glod5,
Gmfg, Gnb1, Gp5, Grk2, Gstp1, Gusb, H1f0, Haus8, Hdac1, Hdgfl2, HIAT1, Hmgn1, Hmgn3, Hnrnpa1, Hnrnpk, Hopx, Hspa5, Hspa8, Hspe1, Icam2, Ifngr1, Igfbp5, Ikzf5, Il16, Immt,
Ints14, Irf9, Itm2c, Jak3, Kat5, Kdelr1, Kifc1, Pnp, Lage3, Lamp1, Lamtor2, Laptm5, Lcn2, Lcp1, Ldha, Ldhal1, Lgals3, Lgals3bp, Lig1, LOC120101643, LOC286991, LOC685548, Lsm14a, Lsm5, Ltap1,
Lyar, Macroh2a1, Manf, Map2k1, Marcksl1, Mgst1, Mif, Mogs, Morc3, Mrfap1, Mrpl17, Mrpl28, Mrpl9, Mrps23, Mrps33, Msrb1, Mvk, Myh9, Nap1l1, Nap1l4, Ncln, Ndufa3, Ndufa5, Ndufb8, Ndufs7,
Nipsnap3a, Nkg7, Nlgn2, Nme2, Nob1, Notch2, Npc2, Npm1, Npy, Nsun2, Nudt16l1, Nup210, Osbpl9, Pan3, Papss1, Park7, Parl, Pdlim1, Pecr, Per1, Pgam1, Pgk1, Pgls, Phb2, Pik3cd,
Pitpnb, Plac8, Plbd1, Pmpca, Pmvk, Popdc2, Ppa1, Ppif, Prkra, Prps1, Prr13, Psma1, Psma5, Psma6, Psmb10, Psmb3, Psmb7, Psmc1, Psmd13, Psmd2, Psme1, Psme2, Ptpn11, Ptpn18, Ptpn7,
Ptprj, Pttg1ip, Puf60, Rab11a, Rab27a, Rac1, Rasa3, Rasgrp2, Rbbp7, Rbm22, Rbpms2, Rcor1, Rere, Rexo2, Rfc2, Rfx7, RGD1561181, RGD1563521, Rhoa, Rnaset2, Rnpep, Rnps1, Rpl10a, Rpl12, Rpl21,
Rpl32, Rpl39, Rpl6, Rps10, Rps11, Rps15, Rps5, Rps6, Rrm1, Rtcb, S100a4, S100a9, Sae1, Samm50, Sdf2l1, Sdf4, Sdhb, Sec11a, Selenof, Selenop, Selp, Septin1, Septin2, Septin5, Septin9,
Serp1, Sert1, Sf3b2, Sh3bgrl3, Skap2, Slc40a1, Slc6a4, Snw1, Snx5, Sod2, Son, Sparc, Spats2, Sptbn1, Sqor, Srd5a3, Srgn, Srrm2, Srsf11, Ssr2, Stat3, Stk10, Stmn1, Stt3b, Sub1,
Sumo3, Tacr1, Tagln2, Tardbp, Tcp1, Tes, Tln1, Tmed9, Tmem147, Tmem14c, Tmem256, Tmem50a, Tmpo, Tor1aip1, Tpcn1, Tpm4, Trap1, Trappc6a, Trim27, Trim28, Trrap, Tsc22d4, Tspan3, Ttc1, Ttn,
Ttyh3, Tuba1b, Tubb5, Txn1, Txnip, Uba2, Uqcrc2, Usf2, Usp5, Vcam1, Vdac2, Vim, Vma22, Vwf, Wdr1, Wdr83os, Ybx1, Ywhah, Zdhhc16, Zfp219, Zfp36l2

Down-regulated or lower (254):
Abcb10, Abcb6, Abtb1, Abtb2, Acyp1, Adam10, Adora3, Adprs, Adrb2, Akt2, Alad, Alas2, Alox15, Alpk3, Als2cl, Ankrd13c, Anp32e, Apeh, Arf5, Arl4a, Arl5c, Asns, Asxl1, Atosb, Atp1a3,
Atp5mf, Banf1, Bcas2, Bcl2l13, Bnip3l, Bola3, Bpgm, Bsdc1, Btg2, Ca2, Capn15, Carhsp1, Ccl6, Ccna2, Ccng1, Ccni, Cd320, Cd36, Cd48, Cd74, Cdc25b, Cdc42, Cdk1, Cdkn2c, Cdkn3,
Cdr2, Cenpt, Clcn1, Cltc, Cmpk2, Cndp1, Cnppd1, Col1a1, Cox7b, Cpeb4, Creg1, Ctbp1, Cyb5a, Dapk1, Dek, Dennd5a, Dhrs1, Dhrs11, Dlgap5, Dohh, Dpf1, Dstn, Dusp7, Dynll1, Eef1e1,
Emb, Exoc3l4, Faap24, Fam111a, Fam117a, Fam174a, Fbxo7, Fcmr, Fcna, Fcnb, Fech, Fn3k, Fth1, Furin, Gabarap, Gadd45a, Gata1, Gclc, Gclm, Ghdc, Gpcpd1, Gpnmb, Gripap1, Gss, Gsta2,
Gypc, Hal, Hectd1, Hemgn, Hipk1, HIST1H4B, Hmbs, Hmga2, Hmox1, Hnrnpf, Ibsp, Ifit1, Ifrd2, Inhbe, Irak1, Irf7, Isca1, Kat2b, Katnbl1, Kcna2, Kcnn4, Kel, Khk, Lbr, Lig4,
LOC120102456, Lrba, Lsp1, Lyl1, Lyz2, Map2k5, Med25, Memo1, Mgat3, Mki67, Mknk1, Mkrn1, Mmp14, Mmp9, Mob2, Mpp1, Mpst, Mrps5, Mylk2, Ndel1, Nedd4l, Nfe2, Nptxr, Nudt4, Nxt1,
Orm1, Ostf1, Padi3, Pcsk7, Pgap6, Phospho1, Pip4k2a, Pip5k1b, Pkd2, Pklr, Plcl2, Pld2, Pnrc2, Ppp1cb, Ppp4r3a, Prc1, Prdx2, Prelid1, Prf1, Prg2, Prpf39, Prph, Prr14, Psma4, Psmd5,
Pum1, Rab8b, Rack1, Rai14, Rapsn, Rb1, Rec114, Resf1, RGD1564906, Rgr, Rhoc, Rmnd5a, Rnf10, Rnf139, Rpl23, Rpl29, Rps17, Rps19, Rraga, Rrp7a, Rsad2, RT1-Da, Scn4a, Sdcbp, Selenbp1,
Selenow, Serf2, Serpina3m, Serpini2, Sike1, Slc16a1, Slc30a9, Slc3a2, Slc4a1, Slc6a18, Slc7a7, Slpi, Sltm, Smad5, Smco4, Smox, Snrpel1, Snx3, Spon2, Stard7, Stk38, Stmp1, Stradb, Stx1b, Taldo1,
Tarbp2, Tcp11l2, Tfrc, Thpol1, Tmcc2, Top1, Tprg1l, Trak2, Trir, Tspan8, Tubb4b, Ube2b, Ube2r2, Ubqln4, Ucp2, Uqcrh, Urah, Urod, Usp32, Usp38, Usp7, Vps51, Wbp2, Wdr45, Xpo7,
Ybx3, Ypel3, Ypel4, Zfand6
